Gene set: LJP005 MCF7 24H-geldanamycin-0.12
Species: Homo sapiens
Database: Enrichr library LINCS L1000 Chem Pert
Set type: genes differentially expressed after treatment with a drug or compound
Resource: https://clue.io/

Up-regulated or higher (31):
AGR2 ATP9A CDKN1C CEACAM6 CP DDX3Y DNAJC12 GNAI1 GOLPH3L GULP1 HEXIM1 HLA-E HPGD HSPA1A IGF2BP3 INSR LIMCH1 MAP7 MB NFE2L1 NR4A2 P4HA1 PDCD4 PODXL PRSS8
SCGB1A1 SLC38A1 SYT17 TFPI2 VLDLR WFDC2

Down-regulated or lower (43):
- CA2 (carbonic anhydrase 2)
- MCM4 (minichromosome maintenance complex component 4)
- FEN1 (flap structure-specific endonuclease 1)
- TIPIN (TIMELESS interacting protein)
- OAT (ornithine aminotransferase)
- RRM2 (ribonucleotide reductase regulatory subunit M2)
- MYBL1 (MYB proto-oncogene like 1)
- MTHFD1 (methylenetetrahydrofolate dehydrogenase, cyclohydrolase and formyltetrahydrofolate synthetase 1)
- EREG (epiregulin)
- ACTN1 (actinin alpha 1)
- FGR (FGR proto-oncogene, Src family tyrosine kinase)
- EIF5A (eukaryotic translation initiation factor 5A)
- DHFR (dihydrofolate reductase)
- CDC25A (cell division cycle 25A)
- CENPU (centromere protein U)
- TUBB2A (tubulin beta 2A class IIa)
- SFN (stratifin)
- ANPEP (alanyl aminopeptidase, membrane)
- CSTA (cystatin A)
- TUBA4A (tubulin alpha 4a)
- GINS2 (GINS complex subunit 2)
- NME1 (NME/NM23 nucleoside diphosphate kinase 1)
- MELK (maternal embryonic leucine zipper kinase)
- CCNE2 (cyclin E2)
- SNAI2 (snail family transcriptional repressor 2)
- INPP4B (inositol polyphosphate-4-phosphatase type II B)
- C5AR1 (complement C5a receptor 1)
- RANBP1 (RAN binding protein 1)
- GINS1 (GINS complex subunit 1)
- PPA1 (inorganic pyrophosphatase 1)
- LOXL1 (lysyl oxidase like 1)
- EZH2 (enhancer of zeste 2 polycomb repressive complex 2 subunit)
- ACSL1 (acyl-CoA synthetase long chain family member 1)
- PRIM1 (DNA primase subunit 1)
- KCTD12 (potassium channel tetramerization domain containing 12)
- PPP3CA (protein phosphatase 3 catalytic subunit alpha)
- PCNA (proliferating cell nuclear antigen)
- RRS1 (regulator of ribosome synthesis 1)
- DONSON (DNA replication fork stabilization factor DONSON)
- PYCR1 (pyrroline-5-carboxylate reductase 1)
- CDC45 (cell division cycle 45)
- MCM6 (minichromosome maintenance complex component 6)
- LGALS3 (galectin 3)
